Organism: Homo sapiens
Source: DSigDB
Evidence: expression signature from Connectivity Map microarrays

Down in HL60 cells (3):
EIF5A, LINC00273, SLC16A3

Down in MCF7 cells (1):
- SLC35E2A (solute carrier family 35 member E2A (pseudogene))

Up in MCF7 cells (12):
- LINC00273 (long independently transcribed non-coding RNA 273)
- MED18 (mediator complex subunit 18)
- NPIPB3 (nuclear pore complex interacting protein family member B3)
- CFDP1 (chromatin remodeling protein CFDP1)
- GINS4 (GINS complex subunit 4)
- NPIPB5 (nuclear pore complex interacting protein family member B5)
- TRMT2B (tRNA methyltransferase 2B)
- NPIPB11 (nuclear pore complex interacting protein family member B11)
- GNL3L (G protein nucleolar 3 like)
- ZNF652 (zinc finger protein 652)
- LOC613037
- NPIPB4 (nuclear pore complex interacting protein family member B4)

Down in PC3 cells (2):
RAD23B, RCC1

Up in PC3 cells (1):
APP

Compound: L-methionine sulfoximine
